Organism: Homo sapiens
Source: Harmonizome dataset LINCS L1000 CMAP CRISPR Knockout Consensus Signatures
Set type: gene perturbation
Association: gene-gene associations by differential expression of gene A following perturbation of gene B
Measurement: gene expression by L1000 assay

Increased expression (250):
S100A8, CXCL8, EIF5A, S100P, ADD3, HS2ST1, GUCY2C, PROM1, LCN2, CEMIP, SLC2A10, RARRES1, PDIA3, NT5E, PITX3, AOC1, RAB29, PEG3, CAMK2N1, IGFBP5, S100A9, PRKCA, SLC15A2, SLC1A1, CALB1,
FAM171A1, GLDC, ZFP36L2, FABP1, SLPI, TLR4, DKK3, RBM34, NRN1, PAH, DKK1, DIRAS3, MMP7, ASCL1, NPIPB3, CXCL5, MAL, RGS4, PPBP, S100A10, POLR2D, ERLIN2, COG7, F2RL1, BAMBI,
DLK1, LEFTY1, CSTA, CFI, ABAT, OLFM4, GSTM3, MYBL1, SH3YL1, BAX, CXCL6, GLUL, FGFR3, FYB1, SNHG32, ANXA6, PCSK1N, ERAP2, CDH2, ALCAM, TNFAIP3, PI3, METRN, DLST, SMAGP,
PHLDA1, FXYD3, SOX9, F3, MUC5AC, ARID4A, INHBA, GMDS, TCAF1, CEACAM5, PDGFRA, CHPT1, BTF3P11, CSRP3, NEBL, SATB2, TFPI, ZNF652, BCL2A1, TSPYL5, ENC1, THBS2, CXCL3, TSPAN8, MT1F,
FOXC1, BEX1, MT1H, TFF1, CXCL12, GALNT3, C7, CNIH1, SLC6A14, KRT19, TARP, SCRG1, DNAJC7, DPEP1, FBLN5, SORL1, PCP4, WNT5A, AHSG, MMP12, CXCL1, RNASET2, LYZ, SPOCK2, GABRP,
BMP7, CORO1A, PLPBP, IL2RG, SLC35A3, FERMT1, CASP7, HMGCS1, PCYOX1L, SLC12A1, ZNF277, KLHDC8A, RAB25, KYAT3, ADGRG6, THBS1, IFI6, AK4, TMEM50B, DNAJA3, SERINC5, GAP43, DAXX, FNTA, GGPS1,
MT1HL1, LTBP1, KCNJ16, NAP1L3, MSMO1, ASH2L, COLEC11, PHF20, LTF, SLC44A4, CLEC11A, ARHGEF9, DNAJC15, VSNL1, IL1RN, DDX11, LRP4, CARHSP1, SULF1, PCCA, MPO, NEDD9, CFDP1, SELL, FKBP10,
ID4, PTGER4, H1-10, GATA6, SAT1, LIPT1, LY75, TMEM100, ACTR2, TARBP1, BBOX1, DOK5, STEAP1, KRCC1, GALNT1, PLLP, NRGN, CASP2, TM7SF3, TAPBP, IDH2, LGALS4, MICB, AKT3, MAP9,
ARPC5, CLIC5, CRIP1, NUDT4, ARHGEF6, LXN, SERPINB5, EIF2S3, BAALC, S100A14, CPVL, TCF21, LRIF1, SERPINB2, BCAS1, RAD23B, PLCB1, PF4, DSP, HOXC6, SP140L, AMACR, TACSTD2, HTRA1, PITPNC1,
INAVA, PRKD1, MMP1, CDH6, FEZ1, SRPX2, TCF7, SERPINA3, CST1, TCEAL1, ZNF226, VNN1, RRAS2, IL6ST, FAIM, CHI3L1, DYNC2LI1, LINC00623, CDH1, LEPR, OPTN, SERPINE2, MAMLD1, MYB, GPM6B

Decreased expression (247):
ENPP2, HERPUD1, RNASE1, FIS1, RGS5, HK1, COL15A1, EEF1A2, ADGRF5, GNG11, HSPB8, CAV1, PRDX2, C1QA, PIP, CPB1, NXN, PMP22, CPM, RXYLT1, RPL10, CXCL9, TMSB15A, HPGD, LPCAT1,
ODC1, SCGB1D2, TENT4A, LUC7L3, TGFBI, C1QB, SPRY1, SLC43A3, KCNJ2, AZGP1, FAM13A, SLC6A8, LIMCH1, HSPB1, COL4A5, SFN, TCTA, EPHX1, FAM50A, VWF, NIT1, CXCL14, CHN1, KCNK3, UBR4,
DAAM2, HOXD1, SNRNP70, WDR45, MAT2A, DCLK1, HLA-DPA1, S100A4, RAB38, ZDHHC6, STXBP2, PCDH17, TBC1D9, SLIT2, CD320, MKNK1, NVL, CCDC86, AKR1B1, MCAM, SLC29A1, CD163, PAFAH1B1, MAGEA3, ZFAND5,
ARAP3, UCP2, ASPH, MID1IP1, PTP4A3, IRAK1, DKC1, TPSAB1, RTN2, EIF3B, KDR, TUBA4A, CD40, GABRE, CD209, ACSL1, TGM2, GOLM1, PMF1, EPB41L3, IGF1, MET, CDC42BPB, RRAGA, KANK2,
SERPING1, LSM5, CXCL10, ACTC1, CXCL13, GNA11, MTUS1, SRM, SFTPB, AK1, COL4A6, PDGFD, NEFH, CXCL11, YBX3, FBLN1, FLT1, ABCB6, SPARCL1, SLCO4A1, NAPA, PLA1A, PPP4R1, TGFB1I1, PLVAP,
GRIA2, CDA, MAGEA12, PLAAT3, ZNF638, KRT18, ARHGEF12, TGFB1, UBA1, PROCR, TGFB3, TPD52, TENM3, BTBD3, AXL, BHMT2, SLC16A1, NR4A1, AKR1C3, AKR1C1, AGPAT2, SLTM, RPS4Y1, AHNAK2, MMP2,
CD93, MGLL, TFAP2A, WWC3, PFKM, TYMP, ITGA3, TWIST1, HNRNPM, SASH1, TXNRD1, MS4A6A, PPP1R14B, ELN, BCAP31, ZNF395, MLLT11, ZNF532, TTN, ZBED1, NCOR2, STXBP6, UBAP2L, RERE, PELO,
ASPN, WDR13, SIK1, TNNC2, EGLN3, ENTREP1, DNAJB6, CRISPLD2, SKIC2, SHC1, CYP2B6, MPRIP, EDF1, ST18, INSR, SETBP1, PIR, FASN, DYSF, RARRES2, TUBB3, KLHL41, NSFL1C, FZD2, YTHDF1,
RAMP3, CRKL, LAMB3, MTRR, AIM2, ELOA, NETO2, SYNM, TBC1D16, DNMT1, ANGPTL2, EPHB2, PARVB, LAMB2, SERPINF1, MFAP2, HLA-DQA1, CDH5, CHST1, SHTN1, PHKA2, NKX2-1, PLXDC1, LDOC1, RBM6,
ACADVL, CTSL, CCL13, B4GALT3, BTG2, INHBB, MEIS2, GGA1, MYOF, NES, DUSP5, APOLD1, KIAA0232, TUBB4B, SLC4A2, NNT, TARS1, SLC16A6, CBX1, ACKR1, GRWD1, ENTPD1

Gene list: PDE2A
phosphodiesterase 2A, cGMP-stimulated.  (NCBI Entrez Gene Database, 5138)
Link: https://ncbi.nlm.nih.gov/gene/5138
